Organism: Mus musculus
Source: Enrichr library Drug Perturbations from GEO
Set type: genes differentially expressed after treatment with a drug or compound
Resource: http://www.ncbi.nlm.nih.gov/geo/

Up-regulated or higher (338):
Aamp, Acadm, Actb, Actc1, Actg1, Actn1, Adprh, Ago2, Ahcyl1, Ahnak, Ak1, Akap1, Akirin2, Akt1, Alas2, Alb, Anapc5, Ank3, Anxa2, Anxa6, Aplp2, Apoe, App, Arf1, Arf5,
Arfgap2, Arhgdia, Arid2, Arl2bp, Arl6ip1, Arpc2, Arpc3, Atp6v0b, Atp6v0c, Basp1, BC094435, Bcat2, Bgn, Bpnt2, C1qc, Calm1, Capns1, Capzb, Carm1, Casq1, Ccnb2, Ccnd2, Cct7, Cd164, Cd63,
Cd93, Cd99, Cdh2, Cdh5, Cdk16, Cdk2ap1, Cdkn1c, Cfl1, Chd4, Chpf, Ciao1, Cic, Clic1, Clic4, Clptm1, Cnn2, Col1a1, Col3a1, Col4a1, Col4a2, Col5a1, Col5a2, Col6a1, Col6a2, Col6a3,
Comt, Copa, Cops8, Cox7c, Crlf3, Crtap, Cs, Csrp2, Ctnnd1, Cyb5r3, Cyp2f2, Dcn, Dctn1, Ddah2, Ddr1, Dlg1, Dlk1, Dmpk, Dnaaf10, Dnpep, Dpf2, Dynll1, Ece1, Eef1a2, Eef2,
Eif1, Eif2s3x, Eif4ebp2, Eln, Nbl1, Epn1, Esrra, Extl3, Fbln2, Fkbp8, Fscn1, Ftl1-ps2, Fto, Fxyd1, Fyttd1, Gaa, Gabarap, Gapdh, Gas6, Gata4, Gata6, Gatd3a, Gm10845, Gm11353, Gm11847,
Gm6570, Gnai2, Gnb2, Golga4, Gpc1, Gpc3, Gpx3, Grb2, Grina, Gsk3a, Gsn, Gstm1, Gstp1, Gtf3c1, H19, H1f10, H2-T18, H2ac6, H6pd, Hbb-b2, Hcfc1r1, Hdac5, Hdac7, Hdgf, Hgs,
Hint1, Hmox1, Hnrnph1, Hnrnpl, Hsp90aa1, Hspg2, Idh2, Igf1r, Igf2, Igf2bp1, Immt, Bri3, Jkamp, Jund, Jup, Kng1, Krtcap2, Lamp1, Laptm4a, Lats2, Ldb1, Ldb3, Lmna, LOC674800, Lrp1,
Lrp10, Ltbp4, Lypla2, Maea, Maged1, Map1lc3a, Mapk8ip3, Mapkapk2, Marcksl1, Mark2, Marveld1, Mbd3, Mcam, Med22, Med27, Mef2a, Meg3, Mfap2, Mfge8, Mknk2, Mmp14, Mrfap1, Mrpl30, Mt3, Mtch1,
Mybpc3, Myh7, Myh9, Myl3, Ndrg4, Ndufs2, Nf2, Nfe2l1, Nfix, Nipsnap2, Nkx2-5, Nnt, Nomo1, Nrep, Nudt3, Ociad1, Oxct1, P3h3, Pabpn1, Palm, Pbx1, Pcbp2, Pcdhga10, Peg3, Pfkl,
Pkdcc, Pkm, Pnpla2, Pold2, Polr2a, Postn, Ppif, Ppp1r14b, Prkaca, Prkacb, Prkcsh, Prmt1, Psma3, Psmd3, Ptms, Ptov1, Ptp4a3, Ptprs, Pygb, Rab11b, Rab11fip5, Rabac1, Rac1, Rae1, Ramp1,
Ramp2, Rasip1, Rbm38, Rbm42, Rbpms, Reg3g, Rela, Rere, Rhoc, Rpl28, Rps10, Rps18-ps6, Rps23, Rps24, Rps6, Rrad, Rsph1, Scd2, Scgb1a1, Sec31a, Selenbp1, Septin2, Septin9, Serpinh1, Sf3a2,
Sfrp2, Sft2d1, Sftpc, Sgta, Shisa5, Sipa1l2, Ski, Slc25a39, Slc4a3, Slc6a6, Smad4, Smdt1, Snrk, Snrpb, Socs2, Spats2, Sprr2i, Srsf5, Stom, Stub1, Suclg2, Svil, Swi5, Tagln, Tagln2,
Tcf12, Thbs1, Timp3, Tle5, Tln1, Tmem119, Tmem165, Tmem259, Tmsb4x, Tnni3, Tnpo3, Tnxb, Tpp1, Tpt1, Trim28, Trim47, Tsc22d1, Tsc22d4, Tssc4, Tuba1c, Tubb3, U2af1, U2af2, Uba5, Ugdh,
Vasp, Vps72, Wbp1, Wbp11, Wdr83os, Wfdc2, Ybx1, Ypel3, Ywhab, Ywhaz, Zbed3, Zmynd11, Zwint

Down-regulated or lower (262):
Rps26, Fkbp9, Pomp, Atp5pf, Ndufa5, Gm15772, Pgam2, Rpl34, Cox7b, Rps3a1, Adsl, Ctps1, Aco2, Atp1a1, Acta1, Psmb3, Acadl, Cct4, Hspa9, Rps4x, Smc4, Cox5b, Ndufv2, Hk1, Psmb6,
Ndufb5, Cox8b, Selenoh, Cox7a1, Map7d1, Pdcd5, Ube2r2, Isca1, H2az2, Cavin3, Ndufb9, Crip1, Snrpd2, Trappc2l, Hmgn1, Slmap, Csde1, Rpl10a, Mb, Hspb2, Ndufb7, Crip2, Mdh2, Bmi1, Pcdha12,
Psmd13, Sf3b6, Ubb, Ptma, Uqcrc2, Tnni1, Mgst3, Atp5if1, Ap1s1, Rps16-ps2, Echs1, Tab2, Cited1, Ndufc1, Mir686, Rps15a, Snrpe, Ryr2, Txn1, Rsph3b, Timm17a, Dnajc8, Retreg1, Ptgds, Myh6,
Snrp1c-ps2, Mpc2, Sem1, Myl12b, Rps5, Rps7, Calm2, Micos10, Rpl37, Surf4, Znhit1, Ndufa11, Pgam1, Ndufs6, Qdpr, Psmb7, Rps17, Ghitm, Lims1, Rpl27a-ps4, Hsd17b4, Myl7, Eng, Uqcrb, Uqcrh,
Myzap, Hadhb, Etfa, Paip2, Timm23, Uqcrq, Hsd17b10, Prnp, Fh1, Vbp1, Ppia, Dynll2, Cyc1, Lta4h, Cog6, Dsp, Pdha1, Lsm3, Uqcr10, Gm10221, Schip1, Aimp1, Tnnc1, Tpi1, Sdhb,
Rpl27a, Rplp0, Nisch, Myl2, Cycs, Rps28, Bckdhb, Cst3, Cops6, Gpi1, Rpl7a, Arpc4, Srsf2, Hadh, Rab5if, Plk3, Smyd1, Ldha, Atp6v0e2, Ndufs1, Ndufv3, Cct8, Npm1, Slc25a20, Fabp3,
Tmsb10, Ckb, Rpl21, Kdelr1, Wls, Rpl3, Tra2b, Rpl37a, Uqcr11, Hspe1, Rps2, Lclat1, Hmgn2-ps1, Coq7, Atp5po, Ndufb2, Mlf1, Cox7a2, Myom1, Slc25a11, Rps19, Atp5f1a, Ndufs3, Snx6, Hif1a,
Prdx1, Atp5f1c, Ifngr2, Ctnnb1, Mrpl12, Myl4, Uqcc2, Acot13, Marchf6, Cdk1, Ndufb3, Slirp, Nop10, Eif4a2, Txnl4a, Dscaml1, Exosc4, Nppb, Elob, Anp32a, Cox17, Rpl7, Csrp3, Romo1, Ndufa8,
Rpl23a, Gyg1, Pabpc1, Rtraf, Rps27rt, Ankrd1, Arglu1, Vps29, Stip1, Mrpl52, 2810025M15Rik, Tuba1a, Ckm, Ptp4a1, Psmc1, Mef2d, Cox6a2, Hibadh, Coa3, Nsa2, Cpe, Cks2, Csnk1a1, Rpl36, Mrpl13,
Glrx3, Psmd6, Pgk1, Rbbp7, Mtch2, Lsm4, Ndufa2, Atp5mj, Chchd3, Rps11, Plk2, H3f3b, Psmd7, Strap, Bsg, Sprr1b, Rpl41, Cdc20, Itgb1, Ndufa9, Eci1, Rpl22l1, Eno3, Psma6, Rpl13,
Ndufb10, Pla2g12a, Rpl8, Abracl, Psmb4, Rplp1, Rbm3, Rnf10, Idh3g, Ctnna1, Ech1, Ndufab1

Gene list: 2,3,7,8-tetrachlorodibenzo-p-dioxin 10852289 mouse GSE2812 sample 3600
Study: GSE2812
